Organism: Homo sapiens
Source: Enrichr library LINCS L1000 Chem Pert
Set type: genes differentially expressed after treatment with a drug or compound
Resource: https://clue.io/

Up-regulated or higher (38):
AAGAB, ACAA2, BMP10, CCHCR1, CCND2, COPZ1, CST6, CYB5B, CYP51A1, EDA2R, EI24, MAP2K2, MEIS3P1, MLEC, MT1G, MTMR7, NBR1, NCR3, NPEPL1, NQO2, ODR4, P4HA2, PDE4DIP, PHKB, PKLR,
PPP1R14B, PRC1, REEP4, RGS5, RPA1, RPL18, RREB1, SERPINB13, SGF29, SOX11, TAFAZZIN, WNT7A, WSB2

Down-regulated or lower (31):
- GAPDH (glyceraldehyde-3-phosphate dehydrogenase)
- CCL18 (C-C motif chemokine ligand 18)
- DDX3X (DEAD-box helicase 3 X-linked)
- ATXN7L1 (ataxin 7 like 1)
- ACTB (actin beta)
- MAPKAPK2 (MAPK activated protein kinase 2)
- DHX9 (DExH-box helicase 9)
- IGHM (immunoglobulin heavy constant mu)
- CNOT4 (CCR4-NOT transcription complex subunit 4)
- AKR1C1 (aldo-keto reductase family 1 member C1)
- HINT1 (histidine triad nucleotide binding protein 1)
- CDKN1A (cyclin dependent kinase inhibitor 1A)
- MYL9 (myosin light chain 9)
- C14orf93 (chromosome 14 open reading frame 93)
- CLEC1B (C-type lectin domain family 1 member B)
- PIP4K2B (phosphatidylinositol-5-phosphate 4-kinase type 2 beta)
- RUVBL1 (RuvB like AAA ATPase 1)
- ATP13A3 (ATPase 13A3)
- GBP2 (guanylate binding protein 2)
- TM9SF3 (transmembrane 9 superfamily member 3)
- BLK (BLK proto-oncogene, Src family tyrosine kinase)
- ZNF586 (zinc finger protein 586)
- SYPL1 (synaptophysin like 1)
- BCAT1 (branched chain amino acid transaminase 1)
- CES3 (carboxylesterase 3)
- RECK (reversion inducing cysteine rich protein with kazal motifs)
- ALDOA (aldolase, fructose-bisphosphate A)
- LSR (lipolysis stimulated lipoprotein receptor)
- CALM1 (calmodulin 1)
- DUSP3 (dual specificity phosphatase 3)
- HSPH1 (heat shock protein family H (Hsp110) member 1)

Gene set: CPC012 PC3 24H-s1364-10.0
